Organism: Homo sapiens
Source: Enrichr library RNAseq Automatic GEO Signatures Human
Set type: genes differentially expressed between conditions of a GEO RNA-seq study

Up-regulated or higher (250):
ATG4C, TAS2R43, ZNF781, DTWD1, CYTIP, AGBL4, MUC13, FDX2, RP11-42O15.2, SLC7A13, IFI44L, FOXH1, NANOG, MS4A14, RP11-656G20.1, CDS1, NDUFAF4, DEDD2, DBNDD2, RAB6D, DYNLT5, NUDT16L1, ADH1A, SNCG, KIFBP,
RASL12, CHRNA5, SULT1C3, CXCL8, HCAR2, ABCC6P2, RP11-153M3.1, OSR2, LRRC4B, SERPINB3, MRPL47, OR1N2, DNAJC22, NPIPB6, BRCC3P1, ASB16, SRRM1P3, TMPPE, GTSF1, CAB39L, ZNF639, GSDMC, C14orf132, NDST3, ZCCHC12,
CCNQP1, FZD10, SELP, LL0XNC01-221F2.2, CLDN11, FOLR3, KCNS3, RHOBTB3, CTD-2200P10.1, SIGLEC9, KHDRBS3, PSD2, FOXA2, BBS10, LGALS9B, ZNF658, RGPD2, ZBED8, OR1I1, ST7L, STX11, HS6ST3, ADAM20, NXPE1, COMMD2,
CNBD1, MT1A, KRABD2, CTD-2206N4.4, AC026348.1, MYRIP, ALG14, RP11-15B24.3, HTR2C, GUCD1, LILRA1, PTPN7, NT5DC4, ERG, CNIH2, MT1G, DUX4L21, ALG10, RHOD, FRG1HP, SEC14L6, GNG3, ARL13A, ENKUR, ST13P4,
MUC7, CLC, RERG, RP11-89K11.1, JPH4, AC073869.2, ZNF300, TRAV38-2DV8, DRD5P2, OR4F15, OR5K4, PCDHB6, TMEM26, RPS3AP26, KLHL4, SLC16A13, MCOLN3, GPR160, CXCL17, SBK1, RP11-574K11.31, TUBB2BP1, MAP1LC3B2, PDCD10, TRIB1,
PRSS21, SERTAD1, CREM, CYBRD1, UQCC4, TRAPPC6A, SLC16A1, KCND1, LRRC37A15P, OR4F3, TIMP3, SEMA3E, LAMP3, MLF1, FPR1, BBS12, ATP5MK, VGLL1, PXYLP1, CEP19, ZNF227, CD84, RP3-449O17.1, CCR6, BPIFA3,
TEX44, C1QL1, DSCC1, LIN7A, ABRACL, RUFY4, DNAI1, SLC5A4, ZNF792, PGAM1P5, GPRASP2, FMO5, LILRA3, H4C11, PDCD1, VEGFD, REC114, ANKRD20A17P, RUMY3, DPY30, VAMP5, NOP16, MORN4, GPR21, LRRC45,
RP11-351I21.6, MFNG, TLR1, AKT3, CYP2A7P1, UGT1A5, SPRYD7, CAVIN1, PCDHAC1, RBM11, GOLGA8O, TAS2R7, ELFN1, OPALIN, TMEM14C, HS3ST2, SYP, ETFBKMT, GPD1L, GPA33, SFTPB, SDHAP3, WASF1, GRK5, GTF2H2C_2,
PEX5L, IL15, AQP12B, PRSS35, LCA5, FBXO4, DCAF16, MS4A18, BPIFA1, C1QTNF7, SPECC1L-ADORA2A, GHSR, GJD4, CDH18, PVALB, COQ10B, CIMIP4, CCM2L, LGALS12, RS1, ELOVL3, ERVV-2, CRLF2, RPSAP4, GALNT5,
ATP6V1D, NUTM2E, RNASEL, TRIM49C, OR4N2, BBS9, RP11-348M3.2, GABRA1, C8orf89, ACVR1C, MCEE, APOD, SERPINF2, PGLYRP3, GDAP1L1, FIGNL1, RASL11B, KCNA1, TMT1B, ABHD4, STK17B, IFIT1B, FABP6, OPN1MW3, GJA5

Down-regulated or lower (250):
A1CF, AC005740.3, AC012066.1, AC092106.2, AC104451.2, AGPAT1, AGR2, ANKLE1, ANKRD34B, ANXA2, AP1S2, AP2A2, APLP2, ATAD3C, ATF4, ATP1A1, ATP6V1E1, BAP1, BAX, BCRP7, BLTP2, BOLA2, BSCL2, BTBD1, C11orf97,
C12orf75, C15orf61, C18orf54, C2CD4A, CAP1, CBR1, CBX3P9, CCZ1B, CD248, CD2AP, CD44, CD47, CD81, CDHR1, CDK11A, CELSR1, CH17-260O16.1, CHD3, CKS1BP3, CLSPN, CLTA, COX6A1, CREB1, CSTF3, CTAGE4,
CTNND1, CXCL1, DAPK3, DARS2, DDIT4, DGCR6, DNAJB6, DTX2P1, DYNLL1, EBI3, EEF1A1P19, EHD4, ENO1, FAM131B, FAM149A, FASN, FBXO5, FBXW4, FOXRED1, FTH1, FTH1P2, GAGE12F, GAGE12G, GEMIN8, GINS1,
GLS, GOLGA7, GOSR2, GPAA1, GPM6A, GSTM1, GTF2H3, H2BC7, H3C7, HBA1, HILPDA, HNRNPA1, HNRNPUL2-BSCL2, HPRT1, HPS6, HSCB, HSD17B8, HSPA1L, IFFO2, IFITM1, IGHG1, IGHM, IGKC, IGLC1, IGLC2,
IGLV1-40, INCENP, INPP5E, IRAK1, IST1, ITGB4, ITGB8, LMNB2, LPIN3, LRRC41, LRRC61, LSM2, MAGEA2B, MAGOH, MARCHF9, MAZ, MC3R, MCM7, MEGF6, MMP15, MRPL4, MRPS18B, MUC16, MYL12A, NASP,
NAV2, NBPF5P, NIPSNAP3A, NODAL, NPR3, OARD1, OCIAD1, OGFRL1, OR10K1, OR52N4, PACSIN3, PAN3, PCNAP3, PDIA4, PEG10, PHACTR3, PHLDA1, PIN4, PKM, PKP3, PPARA, PPCDC, PPIAP22, PPP1R14BP3, PRAMEF19,
PRIMA1, PRKAR1A, PRR4, PSG2, PSMC1P1, PTGES3L-AARSD1, RAB12, RAB3IP, RAD54B, RAVER1, RBM25, RCCD1, RDM1, RIOX1, RNASEK, RP11-1070B7.1, RP11-108B14.4, RP11-1275J23.3, RP11-15H20.8, RP11-313P13.4, RP11-38O23.4, RP11-475E11.9, RP11-49K24.9, RP11-507K12.1, RP11-555K2.1,
RP11-613H2.1, RP13-177J6.4, RP3-468K18.7, RP4-569D19.5, RPL23AP42, RPL27A, RPL3P4, RPLP0, RPSA, RRAGA, S1PR2, SACK1A, SAFB, SDF4, SEMA4B, SERPINA3, SET, SFRP2, SGSH, SIAE, SINHCAFP3, SLC25A10, SLC25A28, SLC25A6, SLC35E1,
SLC66A1, SLC71A3P, SMARCA4, SMIM29, SMURF1, SNRPA1, SNURF, SPATA31D3, SPDYE7P, SPON1, SPTSSA, STT3A, SYCE1, TARBP2, TBC1D3H, TCF7L2, TCTN3, TENT4B, THOC6, TIMM10B, TMED2, TMEM185AP1, TMEM239, TMEM65, TMEM88,
TMEM98, TNFRSF14, TOMM6, TOR1AIP2, TPBG, TPK1, TPRN, TRAF1, TRMO, TTF1, TUBA1B, TUBB3, UACA, UBE2G2, UGT1A1, USP14, VIM, VPS37B, WDR38, YKT6, ZFP2, ZIC5, ZNF100, ZNF26, ZNF302

Gene set: Ovarian Uterine Clear Malignancies GSE160692 1
Study: GSE160692
